Organism: Homo sapiens
Source: Enrichr library LINCS L1000 Chem Pert
Set type: genes differentially expressed after treatment with a drug or compound
Resource: https://clue.io/

Up-regulated or higher (180):
ABCA1, ACKR3, ADCY9, ADIPOQ, ALDH2, ALDH6A1, ANGPTL2, APOD, ARMCX1, ATP9A, ATRX, ATXN1, BAG6, BBX, BCL6, BNIP3L, BTG1, C14orf132, C1R, CALCOCO1, CBLB, CCL5, CCNG2, CD14, CD163,
CDK5RAP3, CELF2, CFB, CFD, CHI3L1, CITED2, COL4A5, COLEC12, COX7A1, CP, CREBL2, CXCR4, DAB2, DCN, DEFB1, DEPP1, DEPTOR, DKK3, ECHDC2, ERBB3, ERBB4, EXPH5, F13A1, FABP4, FAM117A,
FAXDC2, FCGR2B, FEZ1, FGL2, FHL1, FOXO3, FOXO4, FZD7, G0S2, GABARAPL1, GAS7, GATA3, GHR, GJA1, GLUL, GNA15, GPD1, GPNMB, GPRC5B, GPX3, GSN, GSTM3, GULP1, H2AC6, H2BC12,
H2BC5, HBB, HBP1, HECA, HIPK1, HLA-B, HLA-E, HMOX1, IFI27, IFITM1, IKZF1, IL1R1, IRF9, IRS1, IRS2, ITGAM, ITGAV, JUP, KCTD12, KLF9, KLHL24, LCN2, MAN1A1, MARCHF8, MN1,
MOSPD1, MXI1, MXRA5, NCOA2, NDRG1, NFIL3, NMRK1, NOX4, NRIP1, NUPR1, OPTN, P4HTM, PAN2, PDCD4, PDGFRA, PGGHG, PHF1, PIK3IP1, PINK1, PLAAT3, PLCB1, PLIN1, PLPP3, PNRC1, PPL,
PRKAR2B, PROM1, PTGS1, PTN, PTPRC, QPCT, RASGRP1, RASL11B, RB1CC1, REEP1, RGS2, RSRP1, SC5D, SELENOP, SEMA3C, SERINC5, SERPINF1, SESN1, SH3BGRL, SLA, SLC16A7, SLC35E2B, SOD2, SOX4, ST18,
ST6GALNAC2, STC1, SULF1, SUSD4, SYNE2, SYNE3, TCEAL4, TFAP2A, TFPI, TNFSF10, TNS1, TRAK2, TRD, TRDV3, TRPS1, TSC22D3, TXNIP, UBXN4, UBXN7, VAT1, VCAN, VNN1, VTCN1, WDR45, WIPI1,
WNK1, XIST, YPEL5, ZBTB16, ZNF91

Down-regulated or lower (126):
FOSL1 PDSS1 CCNA2 PHLDA2 ANP32E ANXA3 KRT81 LBR FABP5 CDC25A GLIPR1 EIF4EBP1 TOMM34 TSPAN13 COTL1 PHLDA1 PLK1 PUM3 IER3 EGR3 SLC20A1 CCN2 TRIP13 DUSP4 ALDH1A1
DKK1 PSPH DTL CXCL1 AKR1B10 PFN1 RRM2 HBEGF TNC MAD2L1 UCK2 FKBP11 NPM3 PGC SRSF7 ERH PNP WDR77 PAICS UBE2C CCN1 DIMT1 DKC1 RRS1 CACYBP
TXN S100A2 NETO2 GINS2 F3 EZH2 SRM GCH1 MCM10 UBE2S HSP90AA1 CENPA NOP56 HSPE1 IMPA2 TFF3 PUS7 PSMG1 CDK1 ELOVL6 NET1 SNRPF PLAC8 NME1 HSPD1
CDK4 CD24 SKIC8 NOLC1 ODC1 GART MCM3 CDC20 C1QBP EMG1 VRK1 CBFB CKS1B SERPINE1 SMAGP SLIRP AURKA KIF14 SNRPE ADRB2 EIF2S1 PRMT1 CDC6 SEH1L MCM4
KRT7 ITGA6 SRP72 TSPAN8 MCM5 ME2 SDF2L1 MYBL2 EIF4E CSE1L DBF4 CKS2 SFN SUV39H1 MALL EIF5A SNRPG RANBP1 MELK POLR1G FEN1 YRDC SRSF3 MKI67 UAP1
CCND1

Gene list: LJP006 MCF10A 24H-AZD-7762-10
